Gene list: WHSC1 KD human GSE50588 sample 2813
Species: Homo sapiens
Database: Enrichr library Gene Perturbations from GEO
Study: GSE50588
Set type: genes differentially expressed after knockdown, knockout, mutation or overexpression of the named gene
Resource: http://www.ncbi.nlm.nih.gov/geo/

Up-regulated or higher (291):
MIR498 IL23A CCR7 WTIP DENND3 UBE2E2 GRAP GABARAPL2 CXCR5 IL32 NR3C1 GRN SLC2A1 TENT5C MRPL38 EDEM2 ALKBH5 HPDL CCND1 CHCHD4 ARHGAP19 HLA-DRB6 KLHDC2 TUBD1 PPDPF
NUDT14 TRIP10 CD1D TNFSF13B LDHA CPD GRPEL1 ADM TSC22D4 TSPAN18 TNFSF4 FOS TTF2 HES1 IARS1 ZNF672 STX18 PRRT3 MYB RP2 ASB2 S100A9 IRF2BP1 ETHE1 ZNF280C
AFF4 ALKBH1 FTH1 GNL1 ZDHHC20 FKBP2 ENTPD4 GRAMD1A IGFLR1 F12 GLA TNF ARPC1A KLHL5 BCAT1 ASNS SNX5 TJP2 SRPRA SDCBP NFKBIZ PIK3CB STX6 ARFRP1 ARMC1
GZMH PRNP TSEN2 UPP1 NUP50 PGAM4 MARCKSL1 LYSMD2 FADS2 RAD51C ESRP2 GNA15 LZTFL1 BIRC3 CALU PSMC4 CYB561A3 PWP2 BATF CR2 CIITA TRNP1 RPL13A BRI3 PIM1
PHYH IFITM3 HYOU1 BHLHE40 LOC728743 CCL17 CRKL NFKBIE NAA35 EGR1 RHOQ DUSP3 PLEKHG7 PEA15 BAG4 ZDBF2 ERRFI1 CRYBG1 EBI3 RASA3 TSPAN33 LTB MZT1 JUNB GATM
RASSF4 VPREB3 ALOX5AP TNFSF11 COL5A1 NHLRC3 ANKRD37 VASH2 ZNF250 SOCS2 CD1C SCO1 LOC285628 NUTF2 TMEM119 PILRA TYK2 VASP NKG7 CCL22 PRR7 GPCPD1 SLC25A43 TNFRSF14 TM2D2
GM2A CD226 SERPINA1 TNFAIP3 YIF1A MRPL51 SLC3A2 ITPA WDR36 MKNK2 FSCN1 RPS29 UNC119 HBP1 EIF2S1 KDM2B CREBBP PHAF1 DHRS13 CYB5R2 ARL8B RRM2B SLC35A5 SLC43A3 GPC4
SDC4 CLYBL ATG5 CD83 TUBA1A RGCC RUNDC1 FCER2 ICAM1 TNFRSF18 RNF19A TMEM268 ZBTB38 ZNF627 IL4I1 FCRL4 AQP9 PRRC1 ITGAX TGDS HAVCR2 HNRNPA1P33 IL24 ARMCX6 KBTBD8
ZNF217 SLC35E1 FUT8 RHOC DICER1 SERPINB9 PLEKHF1 SEPHS1 NTHL1 MAP3K8 HVCN1 SYMPK GAK BCL10 SLC39A1 MTMR4 CD69 VPS25 CD79B ID2 PIK3IP1 TOMM70 TNFRSF11B KMT5A ATP6V0D1
CD27-AS1 SIRPA FFAR2 CLN5 NAPSB PPP2R5B SQSTM1 CTH SFXN2 INSIG2 MBNL2 PRKAG2 ABHD14B MAN1A1 NINJ1 AP4E1 SH3PXD2A RAB33A TRIM8 JUN MED15 CTTNBP2NL CXCL8 KLK1 CGN
TEKT2 HES4 HTRA2 ADISSP REPIN1 POMT2 CAMP STAT3 ST6GALNAC4 IL1B ANTXR2 CARHSP1 LGALS8 REM1 SRSF11 ZFP36 PARP10 ALDH2 MAL EOLA1 HNRNPUL1 SIGLEC14 ATP1B1 UBE2J2 LTA
ASB8 TMEM108 CALML4 RAD51AP1 CEP135 PRDM1 ITGA5 TESC TRIT1 MPV17L2 ADAM8 CXCR4 PPP1R13B PDE12 HRH1 FCRL2

Down-regulated or lower (309):
ABHD12, ABRAXAS1, ACADVL, ACO1, ACOX1, ADD1, AIG1, ALG5, ALPP, AP3D1, APAF1, APH1B, APOBR, APPL2, ARHGAP15, ARHGAP21, ARSK, ASPM, ASXL2, ATG10, ATP2C1, AURKA, BICD2, BRD10, BRD3,
BRD3OS, C11orf58, C1orf174, C3orf52, CA12, CADPS2, CAPZB, CBFA2T3, CCDC69, CDC42SE2, CDC50A, CDK14, CDK17, CENPF, CFAP36, CHRNA3, CHRNA5, CHRNB1, CLCC1, CLSTN1, CNBP, CNOT7, CNPY3, COG3, COMMD9,
COPS8, CTTN, CWC25, CXXC4, CYCSP52, CYP4V2, DACT1, DCTPP1, DDX28, DEAF1, DET1, DGAT2, DHRS1, DMC1, DNAJC7, DNM1L, DUSP28, E2F7, EBF2, EDA2R, EIF4G1, EIF4G3, ENTPD6, ENTPD7, EOMES,
EPB41L3, ERAP2, ERCC6L, ETF1, EVI2B, FAM162A, FAM32A, FAR2, FAT1, FBXO33, FBXO42, FBXW5, FCHSD2, FEZ1, FGGY, FHL2, FIG4, FKTN, FMC1, FOXO4, FRMD8, GAPT, GATD1, GCAT, GET3,
GID4, GIPC3, GMEB2, GNA13, GOLGB1, GSTTP2, GXYLT1, H2BC21, HADH, HAT1, HDHD2, HEXIM1, HIC2, HIP1R, HNRNPC, HOTTIP, HOXD3, HSBP1, HSD17B7, HSF2, IFIT1, IFIT3, IL10, IL17RD, IL27RA,
IMPA1, IMPA2, INIP, INO80D, INTS11, IVD, JADE1, KIAA0753, KIF20B, KLC1, KLHL2, LARS2, LASP1, LIPA, LMBR1, LOC100130298, LOC100133315, LSM2, LSM3, LSM5, LY86, MADD, MAPK13, MBD4, MCMDC2,
MCTS1, MEPCE, MINDY1, MOXD1, MRPL57, MRPS6, MT1E, MUC13, MYBL2, MYH10, N4BP2, NAALADL1, NAP1L5, NCAPG, NCOA5, NDRG3, NECAP1, NPIPB5, NSMCE3, NSUN7, NUF2, P3H4, PADI4, PAIP1, PANK1,
PARP3, PCDH18, PCLAF, PCNT, PDHB, PECR, PFDN6, PHB2, PIAS4, PLCL2, PLXNB2, PNPT1, POFUT1, PON2, PPFIA1, PPID, PPM1B, PPP2R5D, PPP4R1, PRKCB, PRKCH, PRL, PSMA3, PSTPIP1, PTBP3,
PTGES3, PTGES3L-AARSD1, PTGR1, PYCR2, RAB38, RABGAP1, RABGGTB, RACGAP1, RAD54L2, RADX, RBMX2, RDH14, REC8, RGS2, RPL8, RPS6KA3, RUBCN, RUNX3, SAC3D1, SAMD9, SAMD9L, SCD5, SCIN, SCO2, SEC11A,
SECISBP2, SEPHS2, SERPINE1, SERTAD3, SETBP1, SF3B3, SGCE, SHARPIN, SHROOM4, SIMC1, SLC12A2, SLC25A1, SLC44A1, SLC49A4, SMARCC2, SMIM8, SNORA73B, SNRPD3, SP100, SPAG7, SPTLC2, STOM, STRADB, SULT1A1, SYNJ2BP,
TAF6, TAF8, TBCC, TBX21, TIGD2, TIMM9, TIPARP, TM2D1, TM7SF2, TM7SF3, TMED10, TMEM11, TMEM17, TMEM181, TMEM203, TMEM267, TNFRSF19, TNFRSF21, TNRC6A, TNRC6B, TOPBP1, TOR3A, TP53I13, TPST1, TRMT6,
TRPS1, TSR2, TTC5, UBE2D4, UBXN2A, UGP2, URGCP, USP1, VIPR1, VPS37B, VWA8, WSB2, XTBD1, XYLT2, YIPF1, YRDC, YWHAB, ZBTB2, ZDHHC14, ZDHHC16, ZFP36L1, ZFYVE21, ZNF326, ZNF394, ZNF500,
ZNF503, ZNF518A, ZNF549, ZNF681, ZNF69, ZNF691, ZNF784, ZNHIT2, ZW10
